# CPC012 HA1E 6H-BRD-K30993697-10.0

Organism: Homo sapiens
Source: Enrichr library LINCS L1000 Chem Pert
Set type: genes differentially expressed after treatment with a drug or compound
Resource: https://clue.io/

Up-regulated or higher (105):
COPZ2 ELAC2 SFRP1 ADH5 GABRG2 TBC1D1 EPAS1 AURKA AP2S1 HUS1 NPEPL1 UTP14A PRELP NOTCH1 ZNF93 RFX1 CCDC144A CA4 ISOC1 ZNRF4 IL16 ABI2 BMAL2 HSP90B1 ADCYAP1
GABBR2 REEP4 XK WNT7A IGFBP1 NPTN ALDH3A1 HEMK1 PTK2B SSTR3 ZNHIT1 EFCAB11 ZNF84 SPPL2B PLCB3 DPM2 ANKRD36BP2 TMEM97 MARS1 APOE C5 HSPH1 APOO HAVCR1 CCL25
EHD2 DYNC1LI1 ZNF10 NRIP3 REG1CP KCND3 ARHGAP33 ITCH TBC1D9B DERA HUNK CEP76 CBFA2T2 EI24 IGHM RREB1 CD44 ZNF586 HNF4G SOX11 ZZZ3 ZP2 ZZEF1 CFH MNAT1
WASHC3 CCND2 DSG2 RPL18 ZRSR2 AKAP8L CTF1 ARHGAP35 RPA1 DICER1 MELK NRG1 PKLR HDAC6 UBE2C HTR3A DNMT1 BSPRY EPHX2 DLG1 HNRNPA3 ZNF839 EPOR EN1 DAP
GYG2 POLR1HASP NEU2 FOXC2 ATP2A3

Down-regulated or lower (54):
- GAP43 (growth associated protein 43)
- PAK6 (p21 (RAC1) activated kinase 6)
- MISP (mitotic spindle positioning)
- ACOX3 (acyl-CoA oxidase 3, pristanoyl)
- RAC2 (Rac family small GTPase 2)
- PDLIM2 (PDZ and LIM domain 2)
- CEBPD (CCAAT enhancer binding protein delta)
- FASTKD2 (FASTK mitochondrial RNA regulator 2)
- NR1H2 (nuclear receptor subfamily 1 group H member 2)
- RNH1 (ribonuclease/angiogenin inhibitor 1)
- MAPKAPK2 (MAPK activated protein kinase 2)
- CACNA1A (calcium voltage-gated channel subunit alpha1 A)
- BABAM2 (BRISC and BRCA1 A complex member 2)
- TOP2A (DNA topoisomerase II alpha)
- CCDC33 (coiled-coil domain containing 33)
- ARID5B (AT-rich interaction domain 5B)
- CHD7 (chromodomain helicase DNA binding protein 7)
- L1TD1 (LINE1 type transposase domain containing 1)
- ATXN2 (ataxin 2)
- LYRM1 (LYR motif containing 1)
- CUL9 (cullin 9)
- DNAJC9 (DnaJ heat shock protein family (Hsp40) member C9)
- CHIC2 (cysteine rich hydrophobic domain 2)
- BRCA2 (BRCA2 DNA repair associated)
- COPB2 (coat protein complex I subunit beta 2)
- TLR4 (toll like receptor 4)
- CALM1 (calmodulin 1)
- ASGR2 (asialoglycoprotein receptor 2)
- CEP164 (centrosomal protein 164)
- EGFR (epidermal growth factor receptor)
- FDFT1 (farnesyl-diphosphate farnesyltransferase 1)
- CACNB1 (calcium voltage-gated channel auxiliary subunit beta 1)
- PTPRK (protein tyrosine phosphatase receptor type K)
- CIB2 (calcium and integrin binding family member 2)
- ART3 (ADP-ribosyltransferase 3 (inactive))
- CRYZ (crystallin zeta)
- RMC1 (regulator of MON1-CCZ1)
- ANXA2P3 (annexin A2 pseudogene 3)
- EPHA7 (EPH receptor A7)
- CHST10 (carbohydrate sulfotransferase 10)
- DDX3X (DEAD-box helicase 3 X-linked)
- CYFIP2 (cytoplasmic FMR1 interacting protein 2)
- ATG3 (autophagy related 3)
- PUM2 (pumilio RNA binding family member 2)
- KDELR2 (KDEL endoplasmic reticulum protein retention receptor 2)
- APOC4 (apolipoprotein C4)
- DPM3 (dolichyl-phosphate mannosyltransferase subunit 3, regulatory)
- AP1M2 (adaptor related protein complex 1 subunit mu 2)
- ST6GALNAC2 (ST6 N-acetylgalactosaminide alpha-2,6-sialyltransferase 2)
- SEC61A2 (SEC61 translocon subunit alpha 2)
- CNOT4 (CCR4-NOT transcription complex subunit 4)
- RECK (reversion inducing cysteine rich protein with kazal motifs)
- CDKN1C (cyclin dependent kinase inhibitor 1C)
- GGA1 (golgi associated, gamma adaptin ear containing, ARF binding protein 1)
